Organism: Homo sapiens
Source: Enrichr library LINCS L1000 Chem Pert Consensus Sigs
Set type: genes differentially expressed after treatment with a drug or compound
Resource: https://maayanlab.cloud/sigcom-lincs/#/Download

Up-regulated or higher (246):
ABCC5, ABLIM3, ACKR1, ACSL5, ADGRE5, AHCY, AKR1C1, AKR1C2, AKR1C3, ALDH1A1, ALOX5, AMIGO2, ANO1, AOC3, APLP2, APOD, APOL1, ARHGAP12, ARNT2, ASF1B, ATP1A2, ATP5IF1, BASP1, BST2, BTBD3,
C2CD5, CADM1, CASP10, CAV2, CCL19, CD2AP, CD36, CDC25A, CDC25B, CDC45, CENPF, CES1, CIAO3, CIDEC, CIT, CKB, CLDN4, COL4A2, COL4A6, COL7A1, CPM, CRYBG1, CSAD, CTSE, CTSH,
CXADR, CXCL10, CYP1B1, DEFB1, DEGS1, DEPP1, DKK3, DLX2, DNAJA3, DNAJC9, DNM1L, DPYSL3, DRAM1, DSTN, DUT, EDNRA, EFNB2, ELF3, ETS2, EXOSC4, FAM13A, FBXW7, FGFR1, FLNA, FLRT3,
FOXF1, GNAS, GNG11, GOLM1, GPATCH8, GREM2, GRK5, GSN, GSTP1, HACD3, HELLS, HERC5, HERC6, HLA-DQA1, HNMT, HNRNPA2B1, HNRNPD, HNRNPDL, HPGD, ID1, IER2, IFI27, IFI44, IFI44L, IFIH1,
IFIT1, IFIT3, IFT57, IGF1, IGF2BP3, IGFBP5, IGSF3, IKBKE, IL1R1, INA, IRF8, ISG15, KANK1, KCNN4, KCTD12, KIF2C, KRT7, KRT8, LAMA5, LAMP3, LANCL1, LAP3, LGALS3BP, LHFPL6, LPIN2,
LSM5, LSS, LTB, LY6E, MAOB, MARCKS, MDFIC, MECOM, MGLL, MMP7, MRPS16, MSX1, MT1E, MT1F, MX1, MX2, MYOF, NASP, NBEA, NDUFB8, NEFH, NELL2, NINL, NNAT, NR3C1,
OAS1, OAS2, OAS3, OAT, P4HB, PBLD, PBX1, PCBP2, PCNA, PCSK5, PDCD4, PDE8B, PDGFC, PER3, PFKL, PGC, PGRMC2, PIAS1, PIM1, PKP3, PLAC8, PLCB3, POFUT1, POU2AF1, PPA1,
PRSS21, PSCA, PSIP1, PTCH1, PTGES, PTP4A3, PUF60, RAB11FIP2, RBM26, RBMS1, REEP1, REV3L, RPN2, RTN1, SASH1, SCD, SCGB1A1, SCUBE2, SEMA3C, SFRP1, SFTPA2, SFTPB, SFTPC, SH3GLB2, SLC24A3,
SLC25A1, SLC7A7, SLCO3A1, SLIT2, SMARCA1, SMARCC2, SMC2, SNAP25, SORBS1, SORBS3, SPINK1, SPOCK1, SPOCK2, SPON1, SPTBN1, SQLE, SRC, SRSF1, STEAP3, SUCLG2, SULT1C2, SYBU, SYNM, SYT17, TAGLN2,
TFCP2, TFPI2, TGM2, THOC2, TM4SF4, TMEM97, TNFRSF21, TNFSF10, TNS1, TOX3, TPD52, U2AF1, UPF3A, UPF3B, USP12, USP6NL, VCP, WDR11, WEE1, WIF1, ZNF133

Down-regulated or lower (248):
ADAMTS1, KLRF1, SLC27A2, NAMPT, FMO1, PRR5L, TWIST1, PCCB, EPHX1, CSTA, ZNF331, ACTA1, CPB1, MYL1, ADCY9, IFITM2, THY1, ASS1, KHDRBS3, TNNC2, CXCL5, SLN, CD9, TYROBP, RBP1,
ESM1, HMOX1, RNASE1, PLS3, PTX3, NOTCH1, ZNF124, DOK5, KLRK1, EPHA4, LIPG, CHMP6, PADI2, TPST2, CLEC5A, ITM2A, LXN, FGGY, GALNT1, LY96, GATM, ZNF277, S100A2, SERPINB3, MYO1F,
MRPS30, ACOT13, PRKCH, OSTF1, GAS1, TNFAIP6, MYBPC2, CXCL8, WT1, JMJD6, SMIM7, LEFTY1, SERPINF1, TUBB4A, STIMATE, GLUL, THBS2, IKZF1, SELENOP, CDH11, CCN1, GZMA, PTP4A1, TAGLN, ZBTB18,
ANPEP, COL1A2, MS4A12, TGIF1, F2RL1, COMP, AOC1, EEF1A2, IGBP1, CXCL12, DEPTOR, AGTR1, STUB1, ENPP4, MS4A4A, RNASE6, CLDN7, PLAT, SMPX, NR1H2, PTGER2, CCL4, PLK2, MMP9, FGF13,
SH3BP4, TNNT1, LSP1, ADORA2B, CHAC1, KRT19, SERPINB4, RYBP, CSNK2B, RHOBTB3, ADM, PHLDA1, NMRK1, HTRA1, STAP2, S100P, OXA1L, AUTS2, TMEM38B, PHACTR1, PDZK1, SLA, PTRH2, S100A12, MAPT,
FAM8A1, MYOZ2, GOLGA7, SLC27A6, SACS, RNF128, CLEC7A, CCL20, ENC1, CD84, S100A8, GSTK1, TPM4, COL11A1, CEACAM7, GTPBP8, LPAR6, PSMD10, CST7, PARM1, S100A9, CLCA4, VEGFA, KRAS, PPP1R16B,
LTF, ECI2, COL6A3, FCMR, CD14, KLHL41, SERPINA1, CHI3L1, PDGFD, G0S2, STAR, PHLDA2, COL6A2, GATAD2A, TAX1BP3, CEACAM8, GJA1, RGS4, GPR137B, SUPT3H, FCGBP, NID2, DDIT3, COXFA4L2, MUC5B,
TFF3, LDB2, MUC2, CDC20, CSRP3, ASNS, BBOX1, CEBPG, PPBP, GZMB, RPL36AL, CTBS, SLC19A2, HAS2, EIF3G, TIMM9, MYL2, CASP2, CDKN3, CST4, LZTS1, PTPRE, SRPX2, GREM1, SRPRB,
CCNB2, UGT2B28, NEBL, CST1, FN1, NNMT, TCN1, DLK1, MB, SNAI2, RGS5, RPF1, MAMLD1, PRKACB, TPBG, MORC4, CRYAB, TTN, NDN, ATP6V1D, SPON2, EGR3, SPRY2, MYOT, POPDC3,
DNAJB9, LRRC17, EDNRB, APOLD1, TRH, NPY1R, FCER1A, VCAM1, ASPN, SSR3, MBP, TRIB2, EREG, PRF1, NOTCH3, OPN3, IGFBP4, FOSL2, ZNF91, ZNF652, MYH2, NSA2, SATB2

Set: NSC60043
